# BRD-A19037878_trichostatin A_HCT116_6.0_h_10.0_um

Organism: Homo sapiens
Source: Harmonizome dataset LINCS L1000 CMAP Signatures of Differentially Expressed Genes for Small Molecules
Set type: small molecule perturbation
Association: gene-small molecule associations by differential expression of gene following small molecule perturbation
Measurement: gene expression by L1000 assay

Increased expression (103):
- 1060P11.3
- ABAT (4-aminobutyrate aminotransferase)
- ACOT7 (acyl-CoA thioesterase 7)
- ADD3 (adducin 3)
- AGT (angiotensinogen)
- ALDH1A2 (aldehyde dehydrogenase 1 family member A2)
- ALDOC (aldolase, fructose-bisphosphate C)
- ALOX5AP (arachidonate 5-lipoxygenase activating protein)
- ARL3 (ARF like GTPase 3)
- ATP6V0D1 (ATPase H+ transporting V0 subunit d1)
- ATP6V1D (ATPase H+ transporting V1 subunit D)
- BBLN (bublin coiled coil protein)
- BNIP3L (BCL2 interacting protein 3 like)
- CALD1 (caldesmon 1)
- CALM1 (calmodulin 1)
- CAP1 (cyclase associated actin cytoskeleton regulatory protein 1)
- CCDC69 (coiled-coil domain containing 69)
- CD24 (CD24 molecule)
- CDKN1C (cyclin dependent kinase inhibitor 1C)
- CETN2 (centrin 2)
- CITED2 (Cbp/p300 interacting transactivator with ED-rich tail 2)
- DCTN3 (dynactin subunit 3)
- DDX3Y (DEAD-box helicase 3 Y-linked)
- DHCR7 (7-dehydrocholesterol reductase)
- DHRS2 (dehydrogenase/reductase 2)
- DSTN (destrin, actin depolymerizing factor)
- EDN3 (endothelin 3)
- ELOB (elongin B)
- EZR (ezrin)
- FAM117A (family with sequence similarity 117 member A)
- FN1 (fibronectin 1)
- GALC (galactosylceramidase)
- GLRX (glutaredoxin)
- GNA11 (G protein subunit alpha 11)
- GNAI2 (G protein subunit alpha i2)
- GOLGA7 (golgin A7)
- HERPUD1 (homocysteine inducible ER protein with ubiquitin like domain 1)
- HK1 (hexokinase 1)
- HLA-B (major histocompatibility complex, class I, B)
- HMGCS1 (3-hydroxy-3-methylglutaryl-CoA synthase 1)
- HPCAL1 (hippocalcin like 1)
- IDI1 (isopentenyl-diphosphate delta isomerase 1)
- IFI27 (interferon alpha inducible protein 27)
- IFI6 (interferon alpha inducible protein 6)
- IFT57 (intraflagellar transport 57)
- IGFBP3 (insulin like growth factor binding protein 3)
- IGHD (immunoglobulin heavy constant delta)
- IGKV1-5 (immunoglobulin kappa variable 1-5)
- IGL (immunoglobulin lambda locus)
- IGLV2-23 (immunoglobulin lambda variable 2-23)
- INSIG1 (insulin induced gene 1)
- IQGAP2 (IQ motif containing GTPase activating protein 2)
- ISG15 (ISG15 ubiquitin like modifier)
- ITM2C (integral membrane protein 2C)
- KCTD5 (potassium channel tetramerization domain containing 5)
- LDOC1 (LDOC1 regulator of NFKB signaling)
- LRRC17 (leucine rich repeat containing 17)
- MAGEB2 (MAGE family member B2)
- MGP (matrix Gla protein)
- MGST3 (microsomal glutathione S-transferase 3)
- MMP11 (matrix metallopeptidase 11)
- MSRB1 (methionine sulfoxide reductase B1)
- NHERF1 (NHERF family PDZ scaffold protein 1)
- NOSIP (nitric oxide synthase interacting protein)
- NSDHL (NAD(P) dependent 3-beta-hydroxysteroid dehydrogenase NSDHL)
- PBXIP1 (PBX homeobox interacting protein 1)
- PKIG (cAMP-dependent protein kinase inhibitor gamma)
- PLA2G15 (phospholipase A2 group XV)
- POR (cytochrome p450 oxidoreductase)
- PRAF2 (PRA1 domain family member 2)
- PRSS2 (serine protease 2)
- PRSS3 (serine protease 3)
- PXDN (peroxidasin)
- RAB11FIP1 (RAB11 family interacting protein 1)
- RAD9A (RAD9 checkpoint clamp component A)
- RAP1GAP (RAP1 GTPase activating protein)
- RBM6 (RNA binding motif protein 6)
- RBP1 (retinol binding protein 1)
- RPS4Y1 (ribosomal protein S4 Y-linked 1)
- RPS6KA1 (ribosomal protein S6 kinase A1)
- S100P (S100 calcium binding protein P)
- SCPEP1 (serine carboxypeptidase 1)
- SEPTIN6 (septin 6)
- SERPINA5 (serpin family A member 5)
- SMYD3 (SET and MYND domain containing 3)
- SRGN (serglycin)
- SSR4 (signal sequence receptor subunit 4)
- STX1A (syntaxin 1A)
- TAX1BP1 (Tax1 binding protein 1)
- TFF3 (trefoil factor 3)
- TIMP3 (TIMP metallopeptidase inhibitor 3)
- TKTL1 (transketolase like 1)
- TM7SF2 (transmembrane 7 superfamily member 2)
- TMCO1 (transmembrane and coiled-coil domains 1)
- TNFSF10 (TNF superfamily member 10)
- TSPAN13 (tetraspanin 13)
- TUBA1A (tubulin alpha 1a)
- TXNIP (thioredoxin interacting protein)
- VAT1 (vesicle amine transport 1)
- VIM (vimentin)
- WFS1 (wolframin ER transmembrane glycoprotein)
- YKT6 (YKT6 vesicular SNARE protein)
- ZSWIM8 (zinc finger SWIM-type containing 8)

Decreased expression (103):
ABCE1, ADM, ADORA2B, AKAP8, ALDH1A3, ALDH3A1, AQP9, AREG, ARPP19, BTF3, CCNA2, CCNB1, CCNB2, CCND1, CDKN1B, CENPA, CHL1, CRIM1, CYP1B1, DCLK1, DKK1, DLGAP5, DST, DUSP4, DUT,
ECPAS, ECT2, EFS, EIF2S3, EIF5A, EMG1, EPB41L3, ERBIN, EREG, ETS2, FHL2, FOSL1, GDF15, GGH, GNG11, GPX2, HOXA10, IDO1, IFRD2, IGF1, KCNK1, KEAP1, MAD2L1, MAFF, MAPK1IP1L,
MARCKS, MECOM, MET, MRPS30, MYC, NBN, NETO2, NRIP1, NSMAF, NUP62, PBK, PDE4B, PHLDA1, PLS3, PNN, PTGES, PUS7, RCN1, ROBO1, RRM2, SEMA3C, SENP6, SINHCAF, SLC35F2, SLC39A8,
SLC5A6, SLC7A1, SLC7A11, SLCO4A1, SNAI2, SORBS3, SPRY2, SRSF11, STEAP1, SUV39H1, TAF9, TBC1D9, TCIM, TFPI2, TGIF1, TIMM9, TLCD3A, TMPO, TNFAIP6, TNPO1, TRIB1, TRIP6, USP1, USP22, WDR43,
WEE1, XPO1, ZBTB38
